# CPC006 SW948 6H-pimozide-10.0

Organism: Homo sapiens
Source: Enrichr library LINCS L1000 Chem Pert
Set type: genes differentially expressed after treatment with a drug or compound
Resource: https://clue.io/

Up-regulated or higher (28):
- ADH5 (alcohol dehydrogenase 5 (class III), chi polypeptide)
- AHCYL2 (adenosylhomocysteinase like 2)
- ALMS1 (ALMS1 centrosome and basal body associated protein)
- BNIP3 (BCL2 interacting protein 3)
- CACYBP (calcyclin binding protein)
- CDHR1 (cadherin related family member 1)
- CEP72 (centrosomal protein 72)
- CIZ1 (CDKN1A interacting zinc finger protein 1)
- CLTA (clathrin light chain A)
- CREB1 (cAMP responsive element binding protein 1)
- CRISP1 (cysteine rich secretory protein 1)
- CTAGE1 (cutaneous T cell lymphoma-associated antigen 1)
- CYP2W1 (cytochrome P450 family 2 subfamily W member 1)
- DBH (dopamine beta-hydroxylase)
- DECR2 (2,4-dienoyl-CoA reductase 2)
- EHD2 (EH domain containing 2)
- ERLIN1 (ER lipid raft associated 1)
- HMOX1 (heme oxygenase 1)
- HTR5A (5-hydroxytryptamine receptor 5A)
- ITCH (itchy E3 ubiquitin protein ligase)
- KDM4B (lysine demethylase 4B)
- KLF2 (KLF transcription factor 2)
- LAMA2 (laminin subunit alpha 2)
- NOTCH1 (notch receptor 1)
- NPHP4 (nephrocystin 4)
- PPFIBP2 (PPFIB scaffold protein 2)
- PPIA (peptidylprolyl isomerase A)
- TEX10 (testis expressed 10)

Down-regulated or lower (24):
MAU2, ZYX, ZSCAN12, ZSCAN16, POP4, CCHCR1, GOLPH3L, HNRNPL, ANXA2, BAD, FBN1, AMPD1, KIAA0319L, CPNE6, CHI3L1, ANKRD36BP2, AAGAB, ZZEF1, GATA3, CDKN1A, PAK6, ANGPTL2, EML3, CALM1
